Organism: Homo sapiens
Source: Enrichr library LINCS L1000 Chem Pert
Set type: genes differentially expressed after treatment with a drug or compound
Resource: https://clue.io/

Up-regulated or higher (47):
- ADAP2 (ArfGAP with dual PH domains 2)
- ADH5 (alcohol dehydrogenase 5 (class III), chi polypeptide)
- AFF1 (ALF transcription elongation factor 1)
- AIRIM (AFG2 interacting ribosome maturation factor)
- AKR7A2 (aldo-keto reductase family 7 member A2)
- ANGEL2 (angel homolog 2)
- APOE (apolipoprotein E)
- APOOL (apolipoprotein O like)
- ARL4A (ARF like GTPase 4A)
- ATN1 (atrophin 1)
- ATP2B1 (ATPase plasma membrane Ca2+ transporting 1)
- ATP2B3 (ATPase plasma membrane Ca2+ transporting 3)
- BAP1 (BRCA1 associated deubiquitinase 1)
- BCLAF1 (BCL2 associated transcription factor 1)
- BNIP3L (BCL2 interacting protein 3 like)
- CACNA1C (calcium voltage-gated channel subunit alpha1 C)
- CAPG (capping actin protein, gelsolin like)
- CMAS (cytidine monophosphate N-acetylneuraminic acid synthetase)
- CNPPD1 (cyclin Pas1/PHO80 domain containing 1)
- DDB2 (damage specific DNA binding protein 2)
- DGCR6L (DiGeorge syndrome critical region gene 6 like)
- DUSP22 (dual specificity phosphatase 22)
- EDEM3 (ER degradation enhancing alpha-mannosidase like protein 3)
- EI24 (EI24 autophagy associated transmembrane protein)
- ENDOU (endonuclease, poly(U) specific)
- ENTPD4 (ectonucleoside triphosphate diphosphohydrolase 4)
- ETV2 (ETS variant transcription factor 2)
- FAM163A (family with sequence similarity 163 member A)
- GDF10 (growth differentiation factor 10)
- GNL3L (G protein nucleolar 3 like)
- GUF1 (GTP binding elongation factor GUF1)
- GYS1 (glycogen synthase 1)
- H2BC8 (H2B clustered histone 8)
- HSD17B10 (hydroxysteroid 17-beta dehydrogenase 10)
- HTR5A (5-hydroxytryptamine receptor 5A)
- IL13RA1 (interleukin 13 receptor subunit alpha 1)
- L1CAM (L1 cell adhesion molecule)
- NMT1 (N-myristoyltransferase 1)
- NR3C1 (nuclear receptor subfamily 3 group C member 1)
- NUP133 (nucleoporin 133)
- PNP (purine nucleoside phosphorylase)
- RAC2 (Rac family small GTPase 2)
- RAD50 (RAD50 double strand break repair protein)
- RTN3 (reticulon 3)
- SH3BP5 (SH3 domain binding protein 5)
- TAF1A (TATA-box binding protein associated factor, RNA polymerase I subunit A)
- UBQLN2 (ubiquilin 2)

Down-regulated or lower (148):
- ABHD2 (abhydrolase domain containing 2, acylglycerol lipase)
- ACOT13 (acyl-CoA thioesterase 13)
- ACTB (actin beta)
- ACTR5 (actin related protein 5)
- ADAM22 (ADAM metallopeptidase domain 22)
- ADAM5 (ADAM metallopeptidase domain 5 (pseudogene))
- ADCY1 (adenylate cyclase 1)
- ADGRA2 (adhesion G protein-coupled receptor A2)
- ADGRE3 (adhesion G protein-coupled receptor E3)
- ALOX12 (arachidonate 12-lipoxygenase, 12S type)
- ALOX12B (arachidonate 12-lipoxygenase, 12R type)
- AMD1 (adenosylmethionine decarboxylase 1)
- AMH (anti-Mullerian hormone)
- ANKHD1 (ankyrin repeat and KH domain containing 1)
- ANKLE2 (ankyrin repeat and LEM domain containing 2)
- ANKRD12 (ankyrin repeat domain 12)
- ANKRD27 (ankyrin repeat domain 27)
- ANXA3 (annexin A3)
- AP4S1 (adaptor related protein complex 4 subunit sigma 1)
- APAF1 (apoptotic peptidase activating factor 1)
- APP (amyloid beta precursor protein)
- APPBP2 (amyloid beta precursor protein binding protein 2)
- ARAP3 (ArfGAP with RhoGAP domain, ankyrin repeat and PH domain 3)
- ARHGAP26 (Rho GTPase activating protein 26)
- ARHGDIB (Rho GDP dissociation inhibitor beta)
- ARHGEF40 (Rho guanine nucleotide exchange factor 40)
- ARL1 (ARF like GTPase 1)
- ARMC8 (armadillo repeat containing 8)
- ARSB (arylsulfatase B)
- ASB1 (ankyrin repeat and SOCS box containing 1)
- ASNS (asparagine synthetase (glutamine-hydrolyzing))
- ATP5MJ (ATP synthase membrane subunit j)
- ATP6V0A1 (ATPase H+ transporting V0 subunit a1)
- ATP6V0A4 (ATPase H+ transporting V0 subunit a4)
- ATP6V1A (ATPase H+ transporting V1 subunit A)
- ATP6V1D (ATPase H+ transporting V1 subunit D)
- BACH1 (BTB domain and CNC homolog 1)
- BAD (BCL2 associated agonist of cell death)
- BCKDHB (branched chain keto acid dehydrogenase E1 subunit beta)
- BCL2 (BCL2 apoptosis regulator)
- BCL6 (BCL6 transcription repressor)
- BMAL1 (basic helix-loop-helix ARNT like 1)
- BTN3A1 (butyrophilin subfamily 3 member A1)
- C2CD2 (C2 calcium dependent domain containing 2)
- CACYBP (calcyclin binding protein)
- CCDC33 (coiled-coil domain containing 33)
- CCDC40 (coiled-coil domain 40 molecular ruler complex subunit)
- CD47 (CD47 molecule)
- CD7 (CD7 molecule)
- CD84 (CD84 molecule)
- CD86 (CD86 molecule)
- CDC14A (cell division cycle 14A)
- CDC16 (cell division cycle 16)
- CDC42EP3 (CDC42 effector protein 3)
- CDH18 (cadherin 18)
- CDKL5 (cyclin dependent kinase like 5)
- CENPA (centromere protein A)
- CES3 (carboxylesterase 3)
- CHAT (choline O-acetyltransferase)
- CHRNA4 (cholinergic receptor nicotinic alpha 4 subunit)
- CIAO3 (cytosolic iron-sulfur assembly component 3)
- CIC (capicua transcriptional repressor)
- CLDN9 (claudin 9)
- CLTC (clathrin heavy chain)
- COA1 (cytochrome c oxidase assembly factor 1)
- COL4A6 (collagen type IV alpha 6 chain)
- COL5A1 (collagen type V alpha 1 chain)
- COX5B (cytochrome c oxidase subunit 5B)
- CRYBB1 (crystallin beta B1)
- CSGALNACT2 (chondroitin sulfate N-acetylgalactosaminyltransferase 2)
- DAXX (death domain associated protein)
- DBN1 (drebrin 1)
- DCAKD (dephospho-CoA kinase domain containing)
- DDX18 (DEAD-box helicase 18)
- DEGS1 (delta 4-desaturase, sphingolipid 1)
- DLX4 (distal-less homeobox 4)
- DPYD (dihydropyrimidine dehydrogenase)
- DUSP3 (dual specificity phosphatase 3)
- EDEM1 (ER degradation enhancing alpha-mannosidase like protein 1)
- EGFR (epidermal growth factor receptor)
- EIF4EBP1 (eukaryotic translation initiation factor 4E binding protein 1)
- EIF4G1 (eukaryotic translation initiation factor 4 gamma 1)
- ELMO1 (engulfment and cell motility 1)
- ERI2 (ERI1 exoribonuclease family member 2)
- ETF1 (eukaryotic translation termination factor 1)
- EVX1 (even-skipped homeobox 1)
- FERMT2 (FERM domain containing kindlin 2)
- FGF18 (fibroblast growth factor 18)
- FGFR2 (fibroblast growth factor receptor 2)
- FOLH1 (folate hydrolase 1)
- FRAT1 (FRAT regulator of Wnt signaling pathway 1)
- FRAT2 (FRAT regulator of Wnt signaling pathway 2)
- FUBP1 (far upstream element binding protein 1)
- FUT2 (fucosyltransferase 2 (H blood group))
- FXYD3 (FXYD domain containing ion transport regulator 3)
- GABRA5 (gamma-aminobutyric acid type A receptor subunit alpha5)
- GABRG2 (gamma-aminobutyric acid type A receptor subunit gamma2)
- GAS7 (growth arrest specific 7)
- GDF2 (growth differentiation factor 2)
- GFI1B (growth factor independent 1B transcriptional repressor)
- GK (glycerol kinase)
- GMIP (GEM interacting protein)
- GNAS (GNAS complex locus)
- GNB3 (G protein subunit beta 3)
- GNPDA1 (glucosamine-6-phosphate deaminase 1)
- GPATCH3 (G-patch domain containing 3)
- GPX7 (glutathione peroxidase 7)
- GRK3 (G protein-coupled receptor kinase 3)
- GSTA1 (glutathione S-transferase alpha 1)
- GTF2E2 (general transcription factor IIE subunit 2)
- GUCA2B (guanylate cyclase activator 2B)
- GUCY1A2 (guanylate cyclase 1 soluble subunit alpha 2)
- H2AC6 (H2A clustered histone 6)
- H2AC8 (H2A clustered histone 8)
- HAL (histidine ammonia-lyase)
- HNRNPC (heterogeneous nuclear ribonucleoprotein C)
- HPCA (hippocalcin)
- HROB (homologous recombination factor with OB-fold)
- IL1B (interleukin 1 beta)
- INPP4A (inositol polyphosphate-4-phosphatase type I A)
- JMJD6 (jumonji domain containing 6, arginine demethylase and lysine hydroxylase)
- KIFBP (kinesin family binding protein)
- LAGE3 (L antigen family member 3)
- LSR (lipolysis stimulated lipoprotein receptor)
- MAPKAPK5 (MAPK activated protein kinase 5)
- MELK (maternal embryonic leucine zipper kinase)
- MYL9 (myosin light chain 9)
- NRSN2 (neurensin 2)
- NRTN (neurturin)
- NUCB2 (nucleobindin 2)
- NUP210 (nucleoporin 210)
- PAFAH1B3 (platelet activating factor acetylhydrolase 1b catalytic subunit 3)
- PCMT1 (protein-L-isoaspartate (D-aspartate) O-methyltransferase)
- PEX11A (peroxisomal biogenesis factor 11 alpha)
- PRAMEF11 (PRAME family member 11)
- PSME2 (proteasome activator subunit 2)
- PTPRC (protein tyrosine phosphatase receptor type C)
- RPL39L (ribosomal protein L39 like)
- SACK1E (scaffolding CK1 anchoring protein E)
- SGF29 (SAGA complex associated factor 29)
- SNCA (synuclein alpha)
- STAT5B (signal transducer and activator of transcription 5B)
- TFDP1 (transcription factor Dp-1)
- TIMM17B (translocase of inner mitochondrial membrane 17B)
- TRAM2 (translocation associated membrane protein 2)
- UBE3C (ubiquitin protein ligase E3C)
- USP7 (ubiquitin specific peptidase 7)
- ZC2HC1C (zinc finger C2HC-type containing 1C)

Gene set: CPC016 MCF7 24H-BRD-K94841585-10.0
